Organism: Homo sapiens
Source: Enrichr library LINCS L1000 Chem Pert
Set type: genes differentially expressed after treatment with a drug or compound
Resource: https://clue.io/

Up-regulated or higher (197):
HNRNPA3 CD81 GAPDH HAX1 ABCF2 CCND1 ADCYAP1 TCP11L1 PSMD9 ICA1 PTK2B HDC HSPH1 ANXA2P1 ABAT DICER1 CAPN10 CD52 TEX41 CCDC25 JPT2 HSP90B1 IGSF9B ISL1 COQ8A
PSIP1 TCF12 AKAP9 PUS7L AGO2 ABCA1 AQP1 CRKL ALDH3A2 CLN3 DPM2 FAS ANXA2P2 P4HTM GABRB3 ATP11A COL11A2 FKBP1A CRAT CCDC92 KIF18B GLRA3 HOMER2 HIC2 CEACAM1
MBNL1 CHMP1B SPAG7 GTF2H2B RNF34 PKP3 CCL25 GGA2 RABL6 PHGDH NR0B2 ADRA2A POLG2 ANKRA2 FNBP1 ADH5 ESR1 CAPRIN1 ARHGEF3 HTR5A DENND5B AK2 APOE TAF4 CALM1
NABP1 FAM234B APPBP2 ATP5MJ CLEC16A PTGDR FBXL12 ATG12 CEP72 C11orf71 AASS MAGEB2 AURKA PTPRF HADHA ERGIC3 ADRA2B HNF4G DMD LAMB4 LAP3 ARID5B TBC1D1 HLF ITGA2B
CACNG5 CETN1 PDE4DIP NTRK2 DVL1 EFCAB11 CACNG4 NREP SPACA9 CLDN7 MAP4K5 ANKRD12 UBQLN2 DTNA LRRC14 FOSL2 BAP1 CTBS SYNGR3 CDKN3 ALDOB ESD MAP3K7 ERLIN1 NRXN2
ITGB5 CAPZA2 LIMK1 CFH HUS1 CDHR1 DDX18 EDEM3 DCLK1 AFAP1 NR0B1 SPDL1 DERA COCH PATJ ANK1 HBB GNG13 HAVCR1 ARHGEF2 DCUN1D4 BBS9 TMEM258 PNMA2 SYK
MPC2 TAOK2 LOXL1 JUN PNOC DNAI2 KLHL21 ATP1A1 NPC1 ASIC2 KCNJ12 CEP170 KNG1 SNX6 GLRX3 TPI1 INHBE PTPRC BGN PKLR RNMT PPP1R9A VWA7 EP300 RITA1
DPT ETV2 ATXN10 SH3BP5 APEH CBFA2T2 CNMD STIMATE DYNC1LI1 WASHC3 AKAP8L ATP5F1D BSPRY ASB4 MELK MIA2 XBP1 UBE3B NOX4 ZNF586 H3-3B ATG10

Down-regulated or lower (205):
AJAP1, DENR, DNAJC9, APOOL, ZNF839, NUP210, ST3GAL5, AGK, CORO1A, LAGE3, CD14, GZMH, SPTAN1, GGA3, FBXO11, EFCAB14, ANK1, AGGF1, AMD1, PIP4K2B, NUS1P3, CACNG2, CTNNA1, CACNG1, VIPAS39,
ZNF79, BTN3A1, KARS1, SEC61A2, TLE1, ZRSR2, CMA1, GRK3, ADM, ARHGDIB, ANK2, ADGRA2, ASB8, APOC4, ZC2HC1C, CHST3, GNG11, OPLAH, SATB1, SNCA, CADM3, IL1R1, ARHGEF40, ANAPC5, CIB2,
GLRA2, BRD3, GFRA3, FRAT2, DEGS1, FBXW4P1, ZNHIT6, ALDH9A1, KCNJ13, EGFR, ZNF783, ZNHIT2, CD47, ACSL5, H2BC8, ZYX, CYP1A1, CTSE, ERBB2, MYL9, GNAS, AMH, FTSJ1, CALM3, H2AC8,
MAPKAPK2, L1CAM, ASGR2, CHIC2, C2CD2, FOLH1, TRIB1, ZNHIT1, ZP2, DKC1, CRYAB, HNRNPC, CPNE3, AURKA, RRP12, CIAO3, PTK2, P4HA2, TRAPPC6A, ATP5MG, COLQ, APAF1, CDC14A, CDK2, FRMD4B,
DUSP3, HLA-DRA, KYAT3, TJP1, COPB2, NET1, ATP2A3, IKBKB, ZNF84, ZNF862, ZMYM2, SNTB2, EED, SMNDC1, ZNRF4, ZNF787, MSH6, PGRMC1, FN3K, ARHGAP35, CDC42, FRAT1, ABHD5, ASB1, ZZEF1,
CDKL5, UTP25, DFFA, GMPR2, STAT5B, ANXA2, YJU2, DAXX, ALDH6A1, CLEC1B, ANXA2P3, CES3, GRB14, ITGB5, ZNF93, IFRD2, PSMG1, ESRRA, PIK3R3, ZSCAN12, KIFBP, CHCHD7, PROS1, DPT, PSME2,
NIBAN1, LSR, GPR161, APPBP2, ART3, LINC01565, CNOT4, CDC16, ATXN1, DDX3X, ZNHIT3, TGFBR2, NGRN, DEPP1, H2BC5, ARL1, BRCA2, CDHR5, CSPG4, ADCY1, ALDOA, HROB, ANKRD13C-DT, GABRG2, CD68,
ACTR5, POLR1HASP, ILRUN, GK, ZSCAN16, PLCB3, ODR4, THAP11, CDH2, DOT1L, ANKRD2, ALDH4A1, APOE, PTGER4, ADAM5, CDH18, GPATCH3, ZPBP, RAB27A, ARPC3, BAD, ABCD1, RECK, CHKB, FBN2,
DLK2, CMPK1, TIMM17B, ARSB, OXCT1

Gene set: CPC006 VCAP 24H-b675700.cdx-0.04
